BF-72-LI04_0.1uM
Homo sapiens, Harmonizome dataset NIBR DRUG-seq U2OS MoA Box Gene Expression Profiles

Dose=0.1uM, CID 44327160, DP-IV) Inhibitors;DPP-IV;Dipeptidyl Peptidase IV (CD26 targeting DPP4 (Novartis, 44327160)

Link: https://pubchem.ncbi.nlm.nih.gov/compound/44327160
Set type: drug perturbation
Association: gene-drug perturbation associations by differential expression of gene following drug perturbation
Measurement: gene expression by RNA-seq

Increased expression (27):
PQBP1, CST3, DAD1, GNA12, OLFML3, COX8A, TBCB, PHPT1, TRAP1, RPS15, RPL37A, MFGE8, CSNK2B, FBXW5, AXL, RPLP2, MVP, EIF5AL1, PPDPF, CD59, MFAP2, PRMT1, MYL12B, NDUFA13, C12orf57,
LSM7, NT5C

Decreased expression (2):
- GPRIN1 (G protein regulated inducer of neurite outgrowth 1)
- RPL3 (ribosomal protein L3)
